Gene set: CPC006 JHUEM2 6H-curcumin-48.0
Species: Homo sapiens
Database: Enrichr library LINCS L1000 Chem Pert
Set type: genes differentially expressed after treatment with a drug or compound
Resource: https://clue.io/

Up-regulated or higher (102):
XK HUNK JAK1 BAIAP3 UBAP2L CEP104 HNRNPH3 KDM4A RPA1 P2RY14 NR2E3 DTNA MT1G PLA2G2E MTMR7 ATF1 NCR3 PTK2B PPP1R7 CCND2 HUS1 P2RY2 RHOV TAF6 NRP2
PODNL1 TAFAZZIN ACAA2 KCNN4 IPPK NPM1 NOS2 IGFALS MARF1 PATJ KCNMA1 OR1D2 KPNB1 MBNL1 MEIS3P1 ZW10 ASRGL1 AFF1 PPP1R14B HHLA1 KATNA1 IL22RA1 ADD3 COPZ1 MAP3K11
TNFAIP8 NQO2 MAP2K2 RREB1 IFT122 KIF22 IL1R1 LOXL2 WSB2 PPFIBP1 TEAD3 KHDRBS1 SEC63 TREX1 NPAS2 CACNG5 DTX2 PKLR DKFZP434A062 FERMT2 KIF18B L1CAM ZNF10 MARS1 NBR1
TCP10L TGM2 PIP4K2A TBC1D1 ATP6V0E1 KIAA0319 IFNW1 PRLR HTR5A SOX11 AAK1 IER3IP1 MARCKS BRD3OS HAVCR1 NPEPL1 TCF3 LMX1B MSX1 TMEM62 RAB2A MEAK7 WASHC3 WNT7A REEP4
ZNF329 RBCK1

Down-regulated or lower (59):
AICDA, CREB3L1, CEACAM1, DYNLT3, PSMC6, AP1M2, ATXN10, C2, ATP2A3, DNAJB1, ARID3B, AOX1, ATG9A, ATP5MG, STAT3, RAB27A, ALOXE3, COL8A1, AP3S2, BTG3, ASGR2, IFNA2, ICAM1, HEG1, SPAG7,
HFE, ASPN, DNAJC2, PSMD2, ADGRE5, DHRS2, CTRL, B3GALT1, BRCA2, BRD3, ABHD2, CEP83, FAM163A, PSMB10, CALCOCO1, DAG1, ADAM23, EGFR, CAV1, CREBBP, GYG2, DSCR4, DEPDC5, BABAM2, ABCA6,
APOC4, NCK2, CCDC40, TCERG1, DENR, ATXN7L1, RPA1, EED, COG7
